# LJP005 HCC515 24H-NVP-AUY922-10

Organism: Homo sapiens
Source: Enrichr library LINCS L1000 Chem Pert
Set type: genes differentially expressed after treatment with a drug or compound
Resource: https://clue.io/

Up-regulated or higher (98):
- CRELD2 (CRELD disulfide isomerase 2)
- CGA (glycoprotein hormones, alpha polypeptide)
- KRT5 (keratin 5)
- HSP90B1 (heat shock protein 90 beta family member 1)
- MAOA (monoamine oxidase A)
- APOD (apolipoprotein D)
- DNAJB1 (DnaJ heat shock protein family (Hsp40) member B1)
- MSMB (microseminoprotein beta)
- SPINT2 (serine peptidase inhibitor, Kunitz type 2)
- GADD45B (growth arrest and DNA damage inducible beta)
- GLUL (glutamate-ammonia ligase)
- TIMP3 (TIMP metallopeptidase inhibitor 3)
- DNAJC12 (DnaJ heat shock protein family (Hsp40) member C12)
- LCN2 (lipocalin 2)
- BEX4 (brain expressed X-linked 4)
- QPRT (quinolinate phosphoribosyltransferase)
- GATA3 (GATA binding protein 3)
- KLHL24 (kelch like family member 24)
- C1QA (complement C1q A chain)
- GOLGA8A (golgin A8 family member A)
- MAGED1 (MAGE family member D1)
- NEBL (nebulette)
- PRELP (proline and arginine rich end leucine rich repeat protein)
- VSIG4 (V-set and immunoglobulin domain containing 4)
- AKR1C1 (aldo-keto reductase family 1 member C1)
- HSPA6 (heat shock protein family A (Hsp70) member 6)
- GPX3 (glutathione peroxidase 3)
- MFAP5 (microfibril associated protein 5)
- ELF1 (E74 like ETS transcription factor 1)
- F13A1 (coagulation factor XIII A chain)
- COL4A5 (collagen type IV alpha 5 chain)
- FXR1 (FMR1 autosomal homolog 1)
- RCN1 (reticulocalbin 1)
- ASCL1 (achaete-scute family bHLH transcription factor 1)
- THBS4 (thrombospondin 4)
- FKBP5 (FKBP prolyl isomerase 5)
- HEY1 (hes related family bHLH transcription factor with YRPW motif 1)
- ENPP4 (ectonucleotide pyrophosphatase/phosphodiesterase 4)
- H2AC6 (H2A clustered histone 6)
- HSPH1 (heat shock protein family H (Hsp110) member 1)
- ADH1B (alcohol dehydrogenase 1B (class I), beta polypeptide)
- AKR1C2 (aldo-keto reductase family 1 member C2)
- ACSL3 (acyl-CoA synthetase long chain family member 3)
- COL2A1 (collagen type II alpha 1 chain)
- IRX5 (iroquois homeobox 5)
- FNBP1 (formin binding protein 1)
- SAT1 (spermidine/spermine N1-acetyltransferase 1)
- ELAPOR1 (endosome-lysosome associated apoptosis and autophagy regulator 1)
- STK26 (serine/threonine kinase 26)
- NFE2L1 (NFE2 like bZIP transcription factor 1)
- MERTK (MER proto-oncogene, tyrosine kinase)
- GABARAPL1 (GABA type A receptor associated protein like 1)
- S100P (S100 calcium binding protein P)
- ZBTB16 (zinc finger and BTB domain containing 16)
- P4HA2 (prolyl 4-hydroxylase subunit alpha 2)
- GPC3 (glypican 3)
- FOXO3 (forkhead box O3)
- MSMO1 (methylsterol monooxygenase 1)
- BEX1 (brain expressed X-linked 1)
- PDIA3 (protein disulfide isomerase family A member 3)
- RUFY3 (RUN and FYVE domain containing 3)
- TPD52L1 (TPD52 like 1)
- CLEC3B (C-type lectin domain family 3 member B)
- SELENOP (selenoprotein P)
- SORBS3 (sorbin and SH3 domain containing 3)
- ATP6V0E1 (ATPase H+ transporting V0 subunit e1)
- C1QB (complement C1q B chain)
- AFF1 (ALF transcription elongation factor 1)
- SCG2 (secretogranin II)
- HSPA8 (heat shock protein family A (Hsp70) member 8)
- SECISBP2L (SECIS binding protein 2 like)
- HMOX1 (heme oxygenase 1)
- CD163 (CD163 molecule)
- CLU (clusterin)
- SERPINA3 (serpin family A member 3)
- GCLC (glutamate-cysteine ligase catalytic subunit)
- SPINK2 (serine peptidase inhibitor Kazal type 2)
- DCN (decorin)
- HMGCS1 (3-hydroxy-3-methylglutaryl-CoA synthase 1)
- FN1 (fibronectin 1)
- CTSB (cathepsin B)
- CES1 (carboxylesterase 1)
- CRYAB (crystallin alpha B)
- PIK3R3 (phosphoinositide-3-kinase regulatory subunit 3)
- PLTP (phospholipid transfer protein)
- XBP1 (X-box binding protein 1)
- TSPYL5 (TSPY like 5)
- ALCAM (activated leukocyte cell adhesion molecule)
- ABHD6 (abhydrolase domain containing 6, acylglycerol lipase)
- TENT5A (terminal nucleotidyltransferase 5A)
- HSPA1A (heat shock protein family A (Hsp70) member 1A)
- LPIN1 (lipin 1)
- ABAT (4-aminobutyrate aminotransferase)
- BRD8 (bromodomain containing 8)
- ANGPT1 (angiopoietin 1)
- GPER1 (G protein-coupled estrogen receptor 1)
- PRKCZ (protein kinase C zeta)
- CPVL (carboxypeptidase vitellogenic like)

Down-regulated or lower (104):
- ALDH1A3 (aldehyde dehydrogenase 1 family member A3)
- AMIGO2 (adhesion molecule with Ig like domain 2)
- ARL4C (ARF like GTPase 4C)
- BANK1 (B cell scaffold protein with ankyrin repeats 1)
- BHLHE40 (basic helix-loop-helix family member e40)
- BST2 (bone marrow stromal cell antigen 2)
- CAPN2 (calpain 2)
- CARD10 (caspase recruitment domain family member 10)
- CASP8 (caspase 8)
- CCL2 (C-C motif chemokine ligand 2)
- CCNE2 (cyclin E2)
- CD9 (CD9 molecule)
- CDC25A (cell division cycle 25A)
- CDC42BPA (CDC42 binding protein kinase alpha)
- CDC6 (cell division cycle 6)
- CDCA4 (cell division cycle associated 4)
- CDK2 (cyclin dependent kinase 2)
- CDKN1A (cyclin dependent kinase inhibitor 1A)
- CENPU (centromere protein U)
- CKLF (chemokine like factor)
- CREB1 (cAMP responsive element binding protein 1)
- DDX3Y (DEAD-box helicase 3 Y-linked)
- DEGS1 (delta 4-desaturase, sphingolipid 1)
- DHFR (dihydrofolate reductase)
- DNMT1 (DNA methyltransferase 1)
- DPYSL2 (dihydropyrimidinase like 2)
- DTL (denticleless E3 ubiquitin protein ligase adapter)
- DUSP6 (dual specificity phosphatase 6)
- EIF1AY (eukaryotic translation initiation factor 1A Y-linked)
- ENC1 (ectodermal-neural cortex 1)
- EPHB2 (EPH receptor B2)
- EREG (epiregulin)
- EZH2 (enhancer of zeste 2 polycomb repressive complex 2 subunit)
- FEN1 (flap structure-specific endonuclease 1)
- FGFR3 (fibroblast growth factor receptor 3)
- FOSL1 (FOS like 1, AP-1 transcription factor subunit)
- GATA6 (GATA binding protein 6)
- GINS1 (GINS complex subunit 1)
- GINS2 (GINS complex subunit 2)
- HAT1 (histone acetyltransferase 1)
- HELLS (helicase, lymphoid specific)
- HGF (hepatocyte growth factor)
- HLA-DQB1 (major histocompatibility complex, class II, DQ beta 1)
- HMBS (hydroxymethylbilane synthase)
- HNMT (histamine N-methyltransferase)
- ID2 (inhibitor of DNA binding 2)
- IER3 (immediate early response 3)
- IFITM1 (interferon induced transmembrane protein 1)
- IMPA2 (inositol monophosphatase 2)
- INAVA (innate immunity activator)
- JUN (Jun proto-oncogene, AP-1 transcription factor subunit)
- KLF4 (KLF transcription factor 4)
- LIF (LIF interleukin 6 family cytokine)
- LIG1 (DNA ligase 1)
- MCM10 (minichromosome maintenance 10 replication initiation factor)
- MCM2 (minichromosome maintenance complex component 2)
- MCM3 (minichromosome maintenance complex component 3)
- MCM4 (minichromosome maintenance complex component 4)
- MCM5 (minichromosome maintenance complex component 5)
- MCM6 (minichromosome maintenance complex component 6)
- MCUB (mitochondrial calcium uniporter dominant negative subunit beta)
- MEF2C (myocyte enhancer factor 2C)
- MELK (maternal embryonic leucine zipper kinase)
- MYBL2 (MYB proto-oncogene like 2)
- MYC (MYC proto-oncogene, bHLH transcription factor)
- NASP (nuclear autoantigenic sperm protein)
- NR4A2 (nuclear receptor subfamily 4 group A member 2)
- OPN3 (opsin 3)
- PCNA (proliferating cell nuclear antigen)
- PHLDA1 (pleckstrin homology like domain family A member 1)
- PHLDA2 (pleckstrin homology like domain family A member 2)
- PLAAT3 (phospholipase A and acyltransferase 3)
- PLAT (plasminogen activator, tissue type)
- PLAU (plasminogen activator, urokinase)
- PLCB3 (phospholipase C beta 3)
- PLK2 (polo like kinase 2)
- PMEPA1 (prostate transmembrane protein, androgen induced 1)
- PNMA2 (PNMA family member 2)
- POLE2 (DNA polymerase epsilon 2, accessory subunit)
- PRIM1 (DNA primase subunit 1)
- PRKCA (protein kinase C alpha)
- PSPH (phosphoserine phosphatase)
- PXMP2 (peroxisomal membrane protein 2)
- RAB31 (RAB31, member RAS oncogene family)
- RFC2 (replication factor C subunit 2)
- RFC4 (replication factor C subunit 4)
- RPS6KA1 (ribosomal protein S6 kinase A1)
- RRM2 (ribonucleotide reductase regulatory subunit M2)
- SAC3D1 (SAC3 domain containing 1)
- SATB2 (SATB homeobox 2)
- SEPTIN10 (septin 10)
- SFN (stratifin)
- SLC37A4 (solute carrier family 37 member 4)
- SYNJ2 (synaptojanin 2)
- TCFL5 (transcription factor like 5)
- TFRC (transferrin receptor)
- TLCD3A (TLC domain containing 3A)
- TRIB2 (tribbles pseudokinase 2)
- TUBA4A (tubulin alpha 4a)
- UBR7 (ubiquitin protein ligase E3 component n-recognin 7)
- USP1 (ubiquitin specific peptidase 1)
- VSNL1 (visinin like 1)
- WWTR1 (WW domain containing transcription regulator 1)
- ZFP36L1 (ZFP36 like 1 zinc finger CCCH-type)
